# MMP14

Organism: Homo sapiens
Source: Harmonizome dataset CM4AI KOLF21J CRISPRi Gene Perturbation Atlas
Set type: gene perturbation
Association: gene-gene perturbation associations by differential expression of gene A following perturbation of gene B
Measurement: gene expression by RNA-seq

matrix metallopeptidase 14 (membrane-inserted). Proteins of the matrix metalloproteinase (MMP) family are involved in the breakdown of extracellular matrix in normal physiological processes, such as embryonic development, reproduction, and tissue remodeling, as well as in disease processes, such as arthritis and metastasis. Most MMP's are secreted as inactive proproteins which are activated when cleaved by extracellular proteinases. However, the protein encoded by this gene is a member of the membrane-type MMP (MT-MMP) subfamily; each member of this subfamily contains a potential transmembrane domain suggesting that these proteins are expressed at the cell surface rather than secreted. This protein activates MMP2 protein, and this activity may be involved in tumor invasion. [provided by RefSeq, Jul 2008] (NCBI Entrez Gene Database, 4323)

Increased expression (219):
CCDC116, C8orf48, TMEM191B, PAX9, NEU4, TAL2, SPINT3, TNIP3, ASMT, NOD2, KRT26, HES3, SLC5A1, VWA5B2, IGFL4, CD19, SPAM1, CELF6, PGAM4, UGT1A8, TRPV5, CA9, ABCG5, MAS1, GAD2,
ZNF804B, SLC10A6, FOLH1, FGF6, FAM81B, ADAMTS18, MPP4, RSPH1, OXT, F7, PTGER2, TDRD9, FSCN2, GMFG, GPHB5, F2, PRSS36, ISLR2, LRTM3, TBC1D3L, SMPX, ASB9, SHROOM1, ARMCX5-GPRASP2, LTF,
IL16, ASIC4, PKD2L1, KRT81, SPI1, CIMIP2B, SPMIP10, TBC1D3I, RPS21-DT, SPAAR, WDR97, SEPTIN14, MYH7, FRK, FAM131C, SBSN, FOXD1, ACTL10, FRMD7, FFAR2, SLC22A16, P2RY2, HNF4A, GJA4, PCDHB11,
C4orf17, PTP4A1, ATP2B3, CCR3, SH3TC1, BHLHA9, TFEC, OR11A1, GOLGA7B, LRIT3, XPNPEP2, IRX5, GOLGA8A, ARL13A, OCM, SPEF1, EGR3, PROK1, SHISA8, PCDHGA4, TAF7L, FAM177B, LCN8, HHLA2, AQP7,
BTNL3, SYNE3, POF1B, EDN1, CT55, PRSS38, DAPL1, SOSTDC1, STH, LMX1B, MGP, CASQ1, MEIS2, KCNA5, GSDMC, POU4F3, NAT2, TYR, RBBP8NL, CYP2D6, CCNI2, GCGR, FLRT3, MOK, LYPD5,
CNTF, TCF21, SLX1B, PLGLB2, SPNS3, CBFA2T3, NUTM2F, HTR4, CARNS1, LST1, AGBL4, USP17L7, MSLN, WFDC10A, ZPLD1, TIGIT, LOXL4, CD226, ANGPTL3, CPO, PYHIN1, RASL12, DACT2, SP140, ABCC2,
GLI2, PHAF1, POLR3A, ZYG11A, IFNAR1, NAT10, PABPC1L2B, GAS2, ZMYM5, HDAC4, GPHRB, ZNF92, ITPR2, PDS5B, THOC1, GCHFR, INTS7, ETFB, SYPL2, CEBPA, OPRK1, CAPN9, CLCF1, ZFP64, RUNX3,
ASB2, SLC26A2, RIC1, YTHDF2, MMS22L, CPSF4, CCNB2, NME3, IL11RA, GLIPR1L2, TTC29, CPLX2, HPGDS, BPGM, BDKRB2, SLC46A1, NTN5, ZNF30, FZR1, PSMD14, SLCO1A2, PIK3C2B, WDR1, ZBTB26, KIAA0319L,
SUSD3, MAFG, ZPR1, FER, CARMIL1, SHCBP1, LTBP1, NPAS3, FBXL7, ZSCAN32, SUPV3L1, TUBB2A, C12orf42, PLD6, CNNM3, UBE3D, MKI67, TAB2, AP3D1

Decreased expression (119):
ACOT12, KCNH3, UPK3B, SLC30A10, PIK3C2G, CD160, PIGZ, RHOXF2, CYP2F1, FCGR2A, CLCNKB, GREM2, AVP, SERF1B, MUSK, TNC, PGAM2, RASSF10, HBZ, TOMM20L, CASR, RSAD2, TLR5, ESR1, CPHXL2,
MUCL3, MYOCOS, CNGB3, TENT5C, INCA1, GPRC6A, PRSS50, ITGB7, NCR1, C6orf118, NSG2, SAMD10, FAM209A, TMPRSS5, SLC5A11, TEX19, LRRC8E, ZNF584, WASHC2C, EXOC8, CLTRN, EFEMP2, PDLIM4, CERS2, NATD1,
IQCE, COTL1, UBN1, DISP2, ALG10, R3HCC1, ZNF146, KLHL12, SLC66A3, PREX2, PCGF1, RHEBL1, UPK1A, FNDC11, KCND1, NPSR1, SGMS2, ADORA2A, ALKBH2, NOL6, CCL28, CSTPP1, SH2D2A, STRIP1, H1-10,
TAX1BP3, TTC38, GDF3, SLC15A5, ESRP2, PPP1CB, NEDD4, ITPKB, PPTC7, NMU, CLK3, ENOX1, RASGRP4, BAP1, ALDH1L1, MMP14, GHRHR, MEX3B, HAVCR2, SIAE, REX1BD, HNRNPD, BTRC, TUG1, RNASEL,
DDIT4L, TNRC18, KLHL3, NDUFAF7, GPC5, NPDC1, DCP2, HCN3, GYG1, SH3GLB1, PLAAT5, DR1, PPM1G, ZMYM2, ANAPC15, VGLL3, TPM2, NMD3, CCND2
